BRD-K52911425_GDC-0941_HT29_24_h_3.33_um
Homo sapiens, Harmonizome dataset LINCS L1000 CMAP Signatures of Differentially Expressed Genes for Small Molecules

Set type: small molecule perturbation
Association: gene-small molecule associations by differential expression of gene following small molecule perturbation
Measurement: gene expression by L1000 assay

Increased expression (99):
1060P11.3, ABLIM1, ACKR3, AFF1, AGR2, ALDOC, ANKRD36B, ATP9A, BEX3, BTN3A2, CCNG1, CD55, CDK19, CELF2, DAB2, DAPK1, DUSP10, DUSP22, DYNLT3, ERBB2, ERBB3, FABP4, FCGBP, FHL1, FOXJ3,
FOXO4, GOLGA8A, GOLGA8H, GPR137B, HEBP2, HLA-B, HLA-E, HOOK2, HSD17B11, HTATIP2, IFI27, ISG15, ITGB4, KLHL24, KRT20, LINC00342, MACF1, MAP7, MFAP5, MUC5AC, MVP, MXI1, MYO5C, MYO6, NEBL,
NMRK1, NUPR1, OPTN, ORAI3, PCCA, PCK1, PHACTR2, PHYH, PIK3C2B, PLAAT3, PLCB4, PLEKHB1, PSMB8, PXDC1, RAB4A, RAP1GAP, RBP4, RETREG1, RGS1, SCD, SEL1L3, SELENOP, SERF2, SKAP2, SLC2A10,
SLC67A1, SNX11, SOX4, SOX9, SPATA20, SPINK1, SPP1, SQSTM1, STK10, STXBP1, SULT1A1, TFF1, TFF3, TM7SF2, TMEM135, TNFSF10, TOX3, TPP1, VAMP8, WDTC1, WIPI1, WLS, XYLT1, ZNF91

Decreased expression (102):
ALDH1A2, MALL, PPIF, HNRNPA3, CDC6, MYCBP, CENPU, RRM2, PBK, VDAC3, CDKN3, S100A8, ESR1, FAS, LBR, CHI3L1, GZMK, CDC20, TFPI2, ODC1, ELANE, PLK1, UBE2C, EFEMP1, CKS2,
KIF15, HAT1, TRIP13, PNP, DTL, VCAM1, EZH2, SERHL2, RRM1, MRPS16, TYMS, MCM4, POLE2, ANP32E, FABP5, BIRC5, MAD2L1, SUV39H1, NUDT11, CCNB2, TOP2A, NAMPT, RFC3, ALOX15B, FEN1,
HPRT1, TPX2, CAV1, TUBG1, KIF18B, LTF, AURKA, CCNF, MYLK, FOXM1, S100A9, CPE, DBF4, DLGAP5, PCNA, NUP205, CHEK2, EIF5A, YKT6, HMGB2, PRC1, NETO2, COL5A2, FOSL1, CSE1L,
CKS1B, CSRP2, NOLC1, PAICS, CXCL1, PTGDS, CDCA3, HLA-DQB1, HLA-DQA1, BOP1, PTTG1, CCNA2, ZWINT, PON3, SERPINE2, CDC25A, SKIC8, COL3A1, NME1, TCL1A, SRM, CD38, CDK1, VRK1, GINS2,
MELK, DNAJC9
